OB-06-WW76_0.01uM
Homo sapiens, Harmonizome dataset NIBR DRUG-seq U2OS MoA Box Gene Expression Profiles

Dose=0.01uM, Roxatidine acetate, HRH2 antagonist targeting HRH2 (Novartis, 5105)

Link: https://pubchem.ncbi.nlm.nih.gov/compound/5105
Set type: drug perturbation
Association: gene-drug perturbation associations by differential expression of gene following drug perturbation
Measurement: gene expression by RNA-seq

Increased expression (34):
RAMP3 DPM3 THOC6 TIMM17B COPE PLEKHM2 UBR4 ATP5F1C SNRPD2 MYL6 GADD45GIP1 TIMM13 TSTD1 FAHD2B SREK1IP1 PIGA DVL1 PFDN6 NF2 STK24 RUVBL2 EXOSC5 CBX4 PHKG1 MAPKAPK2
IL24 PELP1 CSNK1E PSMB3 BOP1 GMPPB CLDN6 SLC48A1 ZSWIM3

Decreased expression (1362):
KCNH8, EHMT2, PLCD1, ATP6V1D, ESS2, PPP3CA, RAVER1, LRFN4, ATXN2, GLG1, RCC1, KLHDC10, KHDC1, IGSF9, ERBB2, COPS8, MYCBP, DGAT1, SPARC, VPS52, PITRM1, PER3, DIS3L, TYW2, SLC44A2,
NELFA, USP7, KLHL17, EMC1, SFTPA2, ARIH2, NAA40, MAGED1, ATXN7L3, BCAM, GDPD5, BAG3, SSH3, ZNF664, AP5M1, HEATR1, TRIM26, ASMTL, CCDC47, HDDC2, RFC4, LMCD1, HDHD2, PLEKHG3, NUBP2,
MED19, CMAS, PRPF38A, NOL4L, TCF19, EP400, TM9SF3, MRPL30, AMDHD2, GPR176, SND1, IRS1, C8orf58, DHX40, NFATC2IP, IGFBP5, CTNND1, CDC25C, GNAS, NRBF2, ATG5, BICD2, PMEPA1, CEP95, SAP30L,
MESD, ELAC2, FEZ2, EPN2, APLP2, KIF1B, TEX2, SLC35E2B, SNX12, ARHGAP10, PSMA4, PRKCA, CCDC43, FDFT1, RBM39, CMC4, ZC3H3, SEC14L2, SEH1L, SNTA1, TMEM106B, APOL1, SIRAL1, DDX46, PWP2,
UHRF1, SEZ6L2, U2AF2, SUGP1, CNOT1, FOXN3, PLPP3, ARL6IP1, CLPTM1L, PRIM2, EPB41L3, KLHDC4, ACACA, ACD, PBX3, SNRPA1, ZNF500, ENC1, KATNAL1, MMP2, CCDC74B, BBS4, RGS19, TMEM123, UBE3C,
MIA3, PPP2R2C, PPM1D, CHAC1, COPS3, SUMO2, MAP3K14, FECH, TMEM39B, SNX24, EPS15, PHGDH, RAB3GAP1, RBM28, POFUT2, SQLE, RHBDF1, OLFM1, MAPK1, DNAAF3, MFHAS1, KRT34, TIMP3, ANAPC2, TMEM243,
EEF1B2, LRP10, SNX9, E2F4, RPIA, TMEM51, SMC4, ORC5, IPPK, GINS3, SMG1, SPTY2D1, ANKLE2, TUBGCP2, HOXA11, TTLL4, B3GALT6, IGBP1, GALNT14, KCNK1, DDX50, COTL1, ATP2C1, TM2D2, ANXA5,
CDC23, AHNAK2, CTSL, IVNS1ABP, SMOX, CHAF1B, TEAD3, HSPA14, B4GALT5, APBB2, GKN1, STAT5B, IKBKE, ZNF622, JAM3, ARL5B, WLS, NUMB, FASTKD5, TRIM32, CUL1, METTL3, AKAP17A, RBM22, YME1L1,
TSHZ3, GTF2H2, MEN1, ELMO2, LAMC3, COPB1, CSNK2A2, SNRPB2, BLMH, POLR2J3, HNRNPA2B1, MED22, NPRL2, DCTN4, ADH5, STAMBP, VARS2, SGCB, RAD17, JPT2, MXI1, SS18L1, ICMT, TP53I3, SERPINE1,
STAT2, MDFIC, GJD3, NIPSNAP2, IL7R, OSBPL2, DAAM2, MBD1, SLC12A5, PARP6, RTN4R, CTR9, TMEM134, ZNRF2, ADI1, NDN, ARID5A, PTPN3, DDX6, DKC1, IGFBP7, SCAF4, MOCS3, AP3S2, CRABP2,
ZC3H15, VPS39, GOLGA3, ZBTB22, ZNF251, OGDH, MYL6B, YBX1, PARP12, TCF7L2, RBBP6, FBXL12, NOP58, GALNT17, MAP1S, TMEM185B, PIAS1, VPS26A, INTS7, CDH24, SLC25A28, CLINT1, ATXN7L2, IDI1, SRSF9,
POLR2B, TOP3A, CKLF-CMTM1, CCDC77, EIF2A, KIF9, KIF1C, PRDM2, ZNF644, EMC7, SPG7, PIAS4, RAB22A, WDR55, ALOX5, ATP13A3, CCNDBP1, TSPAN3, RAPGEF2, PEPD, STT3B, LRRN1, DNAJB2, LIN52, XPNPEP3,
DIP2B, LRP6, SOCS1, ZNF689, GGCT, EIF2B4, CGRRF1, MXD4, AP1G1, SPOUT1, KIF20B, QSOX1, THAP5, AUTS2, PRIM1, PKIG, CDK4, PAAF1, OLA1, CNTROB, GNAI2, ATP6V0C, ALPK2, TUBGCP6, IL10RB,
RAPGEF1, DIP2A, SAFB2, GTF2H4, RNF20, VANGL1, USP47, ACTG1, LRP3, CYB5R1, MOGAT1, PRMT6, TAF6L, CXCL14, MAGEF1, NLRX1, TULP3, COL1A1, DHRS2, COL6A1, NDUFV2, TMEM79, DNAJB1, DYSF, TTC17,
EFNA1, WHR1, LRRC58, CDC42BPA, MAP4, TPM1, SHQ1, QPRT, RAB31, EFEMP1, DCHS2, NAF1, GSPT1, VPS18, API5, KIF5B, TIMM29, PHRF1, RACGAP1, ZNF185, RBM15, SUOX, HDAC1, TFG, ANAPC7,
SEC22A, TXNL4B, COMMD8, FXR1, ZNF446, CCDC127, DHX57, SMYD3, ALDH6A1, SLC27A5, CHML, MLLT6, PAPOLA, EXOSC3, GMFB, RNGTT, WDR33, STXBP1, DEPDC5, ARF3, TENM2, C1QTNF12, STK16, MUC12, MEAF6,
EPB41L5, NUDT4, DPYSL2, PTPN21, MAP2K3, SMAP2, MRPL53, RND3, TASOR2, PCNT, SEC62, ZNF766, RNPS1, SUDS3, NACC1, APLP1, USP30, AAR2, DDX10, SERGEF, SON, PHYKPL, RRAS2, PRDX1, SRSF3,
ALG2, SGSM3, FBXW9, DNAJC14, MCM3, MAP4K5, PPM1G, NT5DC3, RAB11FIP5, TPT1, TARDBP, SF3B4, CTNNA1, MICU1, CPT2, TOR2A, HIPK1, CA12, SNAPC5, ACSS2, USP54, NUDCD2, PABPC4, TMEM192, SLC25A13,
ABHD11, NADK2, ALDH4A1, IFT20, FAM171A1, YIPF2, GOPC, ORAI1, NBDY, PKP4, ITM2C, PKM, AFMID, UMPS, SEC23IP, PRMT1, TMEM200C, KCNMB4, FOXD1, CHD8, IRF2BPL, UBE4A, MYORG, SRPX2, RELL1,
CNNM2, MED11, RARA, MGMT, PAF1, PLXND1, ARID3B, RETREG2, SLC25A1, UAP1L1, FSCN1, SYNRG, ATP6AP2, CTSB, MDM2, NARS2, DUSP3, UBE2L3, SEC23B, EXOSC6, STAT1, ING1, CDKN3, SNTB2, MTCH1,
AMPH, CREB1, SRSF8, AKR7A2, GTPBP2, PHTF1, PDE4A, EIF3E, CEMIP2, PCLO, PPIL3, LEMD2, PTMA, CALCOCO1, ADGRD1, ITSN2, ATP6AP1, BRD1, NRGN, PXDC1, ZNF662, PLD2, WNT6, CPSF7, MYOM2,
PACSIN2, CDPF1, RNF123, MAPRE2, CD40, HNRNPF, HINFP, SMCHD1, PWWP3A, NDUFAF2, ZNF207, PHLPP1, TRO, ZNF473, AIF1L, ANXA7, PIAS3, DOK5, FBH1, ST3GAL1, RAD54L2, LTV1, RHBDD1, PDP2, MED12,
RAP1GDS1, BNIP3L, B4GALT4, DPY19L1, ALCAM, HYOU1, TMEM87B, KIRREL1, ZFPM1, CDAN1, CLASP1, CDK8, STIL, TAF13, SPIN3, RPUSD4, PACSIN3, CLDND2, PNN, UBE2R2, ROBO3, GPATCH11, GNB4, MTHFSD, DNAJC9,
SOX12, CCNK, CHTOP, XPO5, ATP6V1C1, COL18A1, BTG1, GPATCH8, SUMO1, ALAD, NUB1, TMEM263, PPIL2, VPS8, CRKL, IER3, BAHD1, EARS2, CANX, TSLIG3A, TMED10, UBR7, PRKAG1, ALKBH5, PCNX1,
CKB, RARG, ZBED5, GNPNAT1, P4HB, PLXNB2, GRB2, TTLL12, GGCX, PRRC2B, PLOD3, AXIN2, P3H2, PDIA5, WASL, PIGS, PPP6R2, TSLIG1, NSUN2, AASDHPPT, NBEAL1, TGM2, PHF20, TCERG1, UTP25,
SPPL2A, AHCYL1, TSC1, MRPL19, BRD7, FAM222B, MOCS2, YIPF5, BRK1, ZMYND8, CACUL1, EPC1, LANCL2, VAMP1, MVB12A, CALD1, VPS13D, CAPN15, PKN1, NCAM1, MRFAP1L1, F12, CTDP1, KDELR3, NCOA5,
TRAPPC10, MCTS1, RHPN2, AGO2, METTL9, MON1B, TFE3, SLC38A10, NIPA1, OSMR, ETV5, CELSR3, QTMAN, HECTD3, TJP1, DCHS1, DPP8, TRA2A, ACER3, TMEM245, ARF5, TUFT1, PLXNB1, KTN1, DNAJC3,
STK38, PLSCR3, HNRNPA0, PREPL, MCU, TUBB6, ZNF266, HDLBP, SH3PXD2B, WDR4, PDGFA, ZNF586, ORC6, BMPR2, ARFGEF2, CHKB, YWHAQ, WFS1, ATP1B3, CDCA5, YIPF1, STRA6, YIPF4, CKAP4, PYCR3,
TTC9C, EFTUD2, CLN8, CCN3, RPAP1, PCDHGA1, CFAP58, PPRC1, MAFA, HGSNAT, MTHFR, MPHOSPH8, MARCKSL1, TBC1D23, SMTN, THYN1, NEDD9, WAC, RPS28, EFNB3, TPGS2, ADD3, HEXA, NONO, KIF20A,
ALS2, ACO1, GNPDA2, EME1, MIURF, FAM107B, DENND5A, EWSR1, CLIP3, PRELID3A, KPNA1, TOP2A, BTRC, GADD45B, RRAS, PREB, RNF185, NUP37, TMEM170A, MALT1, ZNF503, ZNF853, CCDC24, OTUB1, PJA2,
EGFL8, LOXL1, ZNF791, GTSF1, DNAJC5, UNC93B1, PATL1, ZNF592, ALDH3B1, EVA1A, FGFR4, KDELR2, PPFIBP2, FAM161B, MAP3K6, MBD4, FGFRL1, RRP8, ANKS6, WDR7, ASCC3, RBFA, TRIM38, MGST1, SLC39A7,
CADM3, TRIM37, CDK13, ZNF148, ACOT13, STAMBPL1, CCNT2, METRNL, GNPDA1, SMIM19, LDHA, UGGT1, ABTB1, ZFP91, LAYN, ZHX1, SLC2A6, ZBTB45, NOMO2, USP5, PML, PWP1, DCBLD2, AURKA, IKBKB,
TCF7L1, BBX, ARID1B, EZH1, FBXL3, AKR1B1, MMADHC, GGA3, HNRNPAB, KCTD21, PDLIM1, ATP9B, CORO2A, KLF7, WNT5A, NCAPH, PACS2, POLR3C, FNDC4, ACTR1B, RYK, LRRFIP1, HSD17B11, EHBP1, DHDDS,
PPIF, CAMSAP1, PDCD2L, FYCO1, GPX7, DGKQ, CDA, COLEC12, GRID1, HIPK2, ENG, CACNB3, DNAJC1, PPP1R3F, PCYT2, BCCIP, BORCS6, CALR, SLC25A46, SLC30A5, COPA, SCCPDH, EPC2, LSM14B, MOSPD1,
RSRC2, ZNF599, ZSCAN22, AP5S1, TYK2, NUDT19, UHRF2, LIMD1, SYTL4, RCOR3, CPA4, PEAK1, VPS45, NSD3, STX2, TRMT10C, ACAD9, OBSCN, CNPY2, TTC23, TNKS, SUPT7L, CS, HLA-B, TEAD4,
KAT2A, MSN, IGF2BP2, RHOA, SSU72, C1orf122, PGF, RALGAPB, CDC42EP4, TMEM183A, ARG2, GDI2, UACA, MYH9, PPP1R15B, BAG1, UBE2Q1, PLD3, HBS1L, AEN, CAPZA2, TSPAN10, ZNF827, NEU3, ALG14,
HJURP, IST1, SLC35D2, PARVA, RRM1, FAM114A2, DNAJC11, ZDHHC20, DIAPH3, MGRN1, SDHAF3, C8orf76, KIF3C, NSG1, PHIP, NDFIP2, SF3A1, RECK, GINS1, ABHD12, B2M, PRKCSH, SMYD5, PRPF40A, TMEM115,
WDR59, PGRMC1, RNF187, RAD50, TCHP, DDB2, LMAN2L, SLC7A6OS, PRSS2, CANT1, SOWAHC, WIPI2, POLR3A, FAM53C, ANKRD40, SEC24B, TIMMDC1, AOPEP, ATP6V1G1, CHST2, CCDC6, THOC3, SCRIB, SHISA9, PCYOX1,
OGG1, BRD3OS, INO80, MAGEA6, GCAT, FLNA, IRF2BP1, EBI3, ZNF747, VPS35L, PLXNA1, MICALL2, HOXB13, TOR4A, SNAPC3, P2RX4, ARRDC1, HMX2, RAB24, FEM1B, MRAS, CFH, SETMAR, ARPC5L, PDE7A,
PLAC9, POP7, CCNF, BCL7A, SGMS2, BRD9, HNRNPD, ZNF821, SLC43A1, EIF4G2, SLC30A6, SHOC2, TYRO3, DYRK3, ORMDL3, CIB2, TEX261, TIMM50, EPAS1, KCNH3, ULK1, SENP6, SPDL1, EEFSEC, GTPBP4,
NABP2, GNPTAB, SH3RF2, DDOST, LZTR1, PDGFRB, TLE2, TMEM132A, EXOC3, ITGB5, CNN2, DCAF10, DZIP1, RB1CC1, C4orf46, MARK4, COL12A1, IGFLR1, ARPC1A, NEK2, GOLT1A, BNC2, RWDD2B, OSBPL6, HSPA1A,
SECISBP2, ANKRD11, RMDN1, RP9, PLXNA3, GRAMD1A, SCD, PTPRN, CNOT8, SMARCAD1, TMEM80, MAN1A2, PRPF3, RTL8C, REXO5, ADD1, FAM78B, CLK3, NUTF2, SLC67A2, NPIPA2, COPS4, SLC25A23, RTF2, HNRNPA3,
GINM1, SYCP2, SHLD2, DNAH10, AHNAK, ARFGAP3, FSTL1, TMEM14A, ZC3H7A, CTCF, ROCK2, DHX29, NME6, RXYLT1, STARD8, RPL23, CHMP5, DLG5, GPC6, SCARA3, AGPAT4, PJA1, MRPL43, SLC66A3, SPATA2,
TMX2, PDCD4, DDX17, SLC35C1, APPL2, JUN, WASHC2A, FYTTD1, LANCL1, KRT33B, SAMD11, MPHOSPH9, OTUD7B, SSTR2, LAMP1, ADIPOR2, ITFG1, KIF2A, GLIPR1, COPB2, GLRX5, RNPEP, CRADD, TOP2B, MRPL58,
KCNQ3, KPNA3, FLRT2, FBL, ISCA1, PRR5L, ENTPD7, RBBP7, RCN1, NUDT22, HSPB2, CUL2, SMC1A, MDN1, CDC5L, CRBN, HIBADH, C6orf62, FKBP9, SHOC1, RTCB, CD2AP, RRM2, GALNS, MED10,
VPS13B, SMPD4, ANKRD50, LPIN1, PRPF6, HRCT1, LGALS3BP, CCDC86, ATXN2L, TENM3, FBXL20, TLN1, JAZF1, FKBP1B, PTCH1, YWHAG, BCL10, HOMER2, COL27A1, SNX18, C19orf12, HOXB5, PIGQ, SNRNP200, TUSC3,
PARP1, COMT, KHNYN, MCM10, FBLN1, SSBP2, APOBEC3F, ZNF532, RPL6, TP53BP2, CEBPB, SMAD2, KAT14, CDC40, TBC1D22A, GRN, NOB1, KIAA1143, SYTL2, WNT5B, MAGEA4, RNF138, SUSD6, GMEB1, DALRD3,
GNA12, TBC1D24, ERP29, FBXO7, UHMK1, MRFAP1, SLC25A24, NFIX, CLDND1, VDAC1, ZNF598, ZHX3, RYR1, TTI1, UMAD1, C6orf89, TMEM167A, SLC6A6, NEMP2, PRC1, GPR107, SFXN1, BATF3, MMP23B, DKK3,
MSTO1, VPS37A, POLH, ERCC6L, RAC2, KDM4A, NCKAP5L, UBE2S, RNF214, LUC7L, CETN2, RRP1B, FANCE, SBDS, USP6NL, DEK, ATF7, CCDC117, SMARCA1, ZBTB2, MED7, MRPS15, WDR48, PFDN1, BORCS7,
FAM131A, KANSL3, CHMP4B, ZNF83, NUP88, SNRNP48, AFG3L2, SLC10A7, KIF24, COPS2, OCRL, TAOK3, TESK2, TRUB1, SHMT2, NOTCH1, GET4, COG4, HYAL3, IPO8, CPA5, TAPT1, HNRNPUL1, ENO1, LSM1,
PHACTR2, DHTKD1, DUT-AS1, PGM1, CSNK1G1, RPL34, GLS2, TRAPPC6A, AIDA, CLCF1, MINPP1, HMG20A, UROS, IPO7, DENR, FBXO41, SLC4A11, DPF2, COPS5, LRP12, AP3S1, PNPLA2, DHRS13, CHST6, RPP30,
CC2D1B, RNF145, RPL36A, IQSEC1, ARID1A, DCAF4, ENAH, KRT16, WRNIP1, ETAA1, CCSER2, FAM110C, CCDC184, RAB1B, NR6A1, ERCC3, ATG14, ZBTB40, SETD7, SGO2, TBPL1, HLA-C, HIRA, ABCB8, C2orf68,
CITED2, TSEN34, SLC9A7, ANKRD17, FTH1, ZNHIT6, ARF6, PRPSAP2, CERS6, TAF4, SPAG4, NPFFR2, RNFT1, RRM2B, SLC38A2, HEATR3, PTGR1, DNAJB6, ASH2L, TM2D3, RAB1A, TXNDC5, USP42, DDX41, EXOG,
UBR5, RPS6KA1, IL4R, SERINC3, NIPBL, TPM4, CDCA4, PRKAR1B, NAGA, BRF1, ING3, ANO10, RHBDD3, CHAF1A, CKAP5, MAGEH1, CCNQ, PSAT1, DPYSL3, PRKD2, PSMD2, TMED4, RMDN3, FAM13B, CASP2,
NDUFAB1, SFRP1, HNRNPA1, TMED8, SMAD3, MBOAT7, ALG9, UXT, SLC40A1, CFAP20, PTCD3, ITGB3BP
